Kat6a (DataSet_11_245)
Mus musculus, KnockTF

Method: differential expression after knockdown or knockout of a transcription factor or cofactor; direction is not given

Most changed genes, in the source's order (500):
Sntg1 Reg3g Hoxa13 Pck1 Prkcq Myh1 Grhl1 Ncan Hoxd13 Gm9899 Saa3 Mt3 Tnn Nmu Reg1 Erv3 Egfl6 Thbs4 Frem1 Mal Cilp Hoxd12 Zfp804a Lum 2610016A17Rik
Map7d2 Tnfaip8l3 Evx2 Frem3 Krt15 Sbspon Angptl7 Col8a2 Siglece Kcnj8 Ptgds Chrdl2 Myct1 A2m Myoc Tnfsf8 Ifi27l2a Trim9 Hoxd11 Hoxc12 Ptger2 Olfm4 Art4 Nxf3 Agtr2
Fmo4 Fam135b Ankrd63 Slc30a3 Slfn5 Clec11a Gdf10 Prl8a9 Trim54 C3 Gfra3 Penk Adamtsl2 Vtn Gpr165 Dpt B3gat1 Fibcd1 Sox10 Wnt3 Cyp1a1 Mmp3 Galnt9 Gpr88 Dcn
Grik3 Hmgcll1 Egr4 Tril Efcab3 Sox2ot Rmrp Edn3 Sult1e1 Pianp Adamts17 Gata5 Hs3st4 Osr2 Clec4e Ccl8 Cyp2f2 Kcnk3 Enpp2 Nptx1 Myh2 Tns4 Ccr7 Fezf2 Gm4841
Ptger3 Angptl1 Kcnk12 Lrrc55 Scube1 P2ry14 Foxd3 Fndc3c1 Crhr2 Adam3 Olr1 Clec4a1 Nxph3 Sim1 1700017G19Rik 1110032F04Rik Hmx3 Klhl30 Ly6h Olfm2 Ptch2 Gpr50 Ccdc170 Sec14l5 Csn3
F830016B08Rik Il22ra1 Sult5a1 Plp1 Cdh8 Adrb1 Rgs18 Kcnh3 Tprg1 Lta Adamts19 Zyg11a Cpa1 Dppa3 Pou2af1 Dclk3 9530059O14Rik Rgn Htr2c Crispld2 Gfra1 Igf1 Rerg Coch Treml6
Tmem252 Emilin3 Scrt1 Postn Igfbp3 Gal3st1 Kcnq3 Dkk1 Kynu Meox1 Pcsk5 Stap1 Lin28b Pax3 Cacna1e Mir212 Krt16 Ly6f Ostn Acsbg2 Hpse2 She Drd5 Oas2 Adh1
Clec1a Gabra3 Sstr2 Vipr2 Cyyr1 Plxdc1 Cdh19 Lgr5 Rnf39 Cxcl14 Col2a1 Ace Mfap4 Pf4 Styxl2 F2rl2 C2cd4a Zfp536 Gdpd2 Lrriq1 Cdrt4 Mir132 Fstl5 Fbxw26 L1cam
Galnt14 Fxyd6 Arhgap36 Mlph Pcdh1 Rgs8 Lef1 Gm10635 Sp7 Lrrc15 Rasgef1c Rhbdl2 Lrrn4 Slc35f1 Elmod1 Hp Mmp27 Pdgfrl 3110039M20Rik C4bp Pcdh8 Cldn11 Gjc3 Sox3 Fmr1nb
Barx2 Icos Bcl11b Igfbp5 Prdm1 Cpxm2 Klhl29 Chst8 Lyz1 Gm9767 Prtn3 Mir668 Dcdc2a Gpr18 8430426J06Rik Sapcd1 C330024C12Rik Lipn Acoxl Cd5l Fgr Hcst Ccr5 Slc6a14 Il21r
Foxq1 Lix1 H2-M9 Pi16 Sertad4b Crhbp Vmn2r79 Sox18 Ism1 Msx1 Cpn2 Tmem163 Lhx4 Tnr Prl7a1 2410021H03Rik Slco1a6 Usp26 Pcdhac2 Clec9a Sv2c Fbxo16 Sema5a Rpph1 Slc6a12
Grin3a Wnt11 D630023F18Rik Slc6a7 Cygb Iigp1 Arhgef16 Wnt7a Aspn Slfn8 Hecw1 Mgat4c Spns2 Wnt1 Slpi Erbb3 Kank4 Ptn Ccrl2 Grik2 Phf11b Mlc1 Myot Ajap1 Klra6
Tktl1 Fmo2 Srrm3 Gas1 Cd300ld Cyp26a1 Abcc9 Gal3st2 Nkain2 Sorbs2 Clcn1 Ms4a4d Cdh1 Foxg1 Syt10 Esrrg Fmo1 Fgf21 Bean1 Mmp13 Igfn1 4930503O07Rik D830013O20Rik Mir377 Tmem179
Susd3 Opn4 Cdh9 Pvalb Cyp4f39 Skor2 Sorcs3 Ubl4b Lrrc38 Dspp Myo18b Klf14 Sowahd S100g Tlr8 Myh14 Krt14 Capn6 Chrm1 Lrrtm1 Lrrtm3 St8sia1 Rfx4 Snord8 Btla
Rims3 Cbln1os Spmip8 Miat P2ry1 Rxfp1 Npy2r Cd36 Rbp4 Ngfr Slc26a7 Plin4 Cxcl2 Isg15 Aoc3 Aplnr Aldh1a2 Il31ra Dlk1 Plac1 Apod Oas1g Hlf Gldn Fndc5
E030013I19Rik Galnt16 Ccl11 Eef1a2 Cx3cr1 Rgcc Pkhd1l1 Mtcl3 Gria1 Pcdh12 Steap4 Dmp1 B3gnt7 Klhl32 Ifit1 Slc28a2 Padi3 Rxfp2 Nlrp5 Mtnr1a Aqp9 C5ar1 Prr9 Lgi4 Clec12a
Rab17 Nlrp4f Gm5089 Mapk8ip2 Cd6 Sstr4 Uox Efcab12 Isl2 Hs3st5 Egr2 Hey1 Mir485 Spock3 Cdsn Scara5 Ctla2a Scn7a Sfrp1 Gdf5 Cdh3 Ifi203 Ftcd Tmem132b Col24a1
C1rb Cyp2s1 Nmnat2 Zfp385b Shox2 Srcin1 Fam178b Tex11 Dio3 Sncaip Fcgbpl1 Srgn Podn Nxnl2 Clec4a3 Lrrc25 Erg Grem2 Fcrl2 Upb1 Ribc2 Capn11 Sprr2b Tecrl Ecel1
Cxcr4 Adamts3 Shank1 Il10ra Atp8b1 Kctd12 Aqp4 Grm7 Apold1 Gpr65 Usp18 Oasl2 Xpnpep2 C1qb Tinag Matn4 Cd72 Bex1 Slc1a6 Ncf4 Dock10 Ikzf1 Avpr1a Kcnf1 2810459M11Rik
Il10 Tacr2 Tmt1b Clec10a Nlrp1b Gcgr Gpr22 Mir541 Cntnap3 Phf11a Samd12 Anxa13 Gm5475 Krt84 Slc22a1 Crisp1 Trem3 Kcng3 Pcdha7 AW112010 4930533B01Rik Wfdc12 Srms Kcna2 Clcnkb
